Organism: Homo sapiens
Source: Enrichr library LINCS L1000 Chem Pert
Set type: genes differentially expressed after treatment with a drug or compound
Resource: https://clue.io/

Up-regulated or higher (94):
- ABI2 (abl interactor 2)
- ACHE (acetylcholinesterase (Yt blood group))
- ADAMTS7 (ADAM metallopeptidase with thrombospondin type 1 motif 7)
- ADH5 (alcohol dehydrogenase 5 (class III), chi polypeptide)
- ADM (adrenomedullin)
- ANGEL2 (angel homolog 2)
- APLNR (apelin receptor)
- ATOSB (atos homolog B)
- BAIAP2 (BAR/IMD domain containing adaptor protein 2)
- BAIAP3 (BAI1 associated protein 3)
- BCAM (basal cell adhesion molecule (Lutheran blood group))
- BCAT1 (branched chain amino acid transaminase 1)
- BTBD7 (BTB domain containing 7)
- CA14 (carbonic anhydrase 14)
- CALD1 (caldesmon 1)
- CCDC144A (coiled-coil domain containing 144A)
- CCND2 (cyclin D2)
- CD163 (CD163 molecule)
- CD36 (CD36 molecule (CD36 blood group))
- CDV3 (CDV3 homolog)
- CHERP (calcium homeostasis endoplasmic reticulum protein)
- CIZ1 (CDKN1A interacting zinc finger protein 1)
- CNDP2 (carnosine dipeptidase 2)
- COPS8 (COP9 signalosome subunit 8)
- CTNS (cystinosin, lysosomal cystine transporter)
- CXCR4 (C-X-C motif chemokine receptor 4)
- CYP2E1 (cytochrome P450 family 2 subfamily E member 1)
- DAG1 (dystroglycan 1)
- DNMT1 (DNA methyltransferase 1)
- DUSP7 (dual specificity phosphatase 7)
- ELAVL1 (ELAV like RNA binding protein 1)
- EN2 (engrailed homeobox 2)
- EXOSC4 (exosome component 4)
- FN3K (fructosamine 3 kinase)
- FRMPD4 (FERM and PDZ domain containing 4)
- FUT1 (fucosyltransferase 1 (H blood group))
- GAA (alpha glucosidase)
- GABRB3 (gamma-aminobutyric acid type A receptor subunit beta3)
- GATA4 (GATA binding protein 4)
- GLI2 (GLI family zinc finger 2)
- HACD3 (3-hydroxyacyl-CoA dehydratase 3)
- HSD17B11 (hydroxysteroid 17-beta dehydrogenase 11)
- HTR2C (5-hydroxytryptamine receptor 2C)
- IARS2 (isoleucyl-tRNA synthetase 2, mitochondrial)
- IFRD1 (interferon related developmental regulator 1)
- IGHM (immunoglobulin heavy constant mu)
- IL12A (interleukin 12A)
- IL6ST (interleukin 6 cytokine family signal transducer)
- IPO9 (importin 9)
- IQCH (IQ motif containing H)
- ITSN1 (intersectin 1)
- KATNA1 (katanin catalytic subunit A1)
- KCNQ1DN (KCNQ1 downstream neighbor)
- LAMC3 (laminin subunit gamma 3)
- LGALS8 (galectin 8)
- LHCGR (luteinizing hormone/choriogonadotropin receptor)
- MACIR (macrophage immunometabolism regulator)
- MPP3 (MAGUK p55 scaffold protein 3)
- MPZL1 (myelin protein zero like 1)
- NOC2L (NOC2 like nucleolar associated transcriptional repressor)
- NPHP4 (nephrocystin 4)
- NR0B1 (nuclear receptor subfamily 0 group B member 1)
- NR0B2 (nuclear receptor subfamily 0 group B member 2)
- NUDT9 (nudix hydrolase 9)
- OTUB1 (OTU deubiquitinase, ubiquitin aldehyde binding 1)
- OXSM (3-oxoacyl-ACP synthase, mitochondrial)
- PCMT1 (protein-L-isoaspartate (D-aspartate) O-methyltransferase)
- PLS1 (plastin 1)
- PPID (peptidylprolyl isomerase D)
- PPP1R14B (protein phosphatase 1 regulatory inhibitor subunit 14B)
- PPP6R1 (protein phosphatase 6 regulatory subunit 1)
- PRR14 (proline rich 14)
- PRRC2C (proline rich coiled-coil 2C)
- PXN (paxillin)
- RAB21 (RAB21, member RAS oncogene family)
- RASA1 (RAS p21 protein activator 1)
- RETREG2 (reticulophagy regulator family member 2)
- RPAP1 (RNA polymerase II associated protein 1)
- SFRP1 (secreted frizzled related protein 1)
- SHTN1 (shootin 1)
- SMARCC1 (SWI/SNF related BAF chromatin remodeling complex subunit C1)
- SMYD3 (SET and MYND domain containing 3)
- SOX11 (SRY-box transcription factor 11)
- SYT11 (synaptotagmin 11)
- SYTL2 (synaptotagmin like 2)
- TBC1D1 (TBC1 domain family member 1)
- TCP11L1 (t-complex 11 like 1)
- TEAD3 (TEA domain transcription factor 3)
- TMEM106C (transmembrane protein 106C)
- TNK2 (tyrosine kinase non receptor 2)
- TSKU (tsukushi, small leucine rich proteoglycan)
- ZFAND5 (zinc finger AN1-type containing 5)
- ZNF821 (zinc finger protein 821)
- ZNF83 (zinc finger protein 83)

Down-regulated or lower (65):
ACOX1 ADAMTS8 ADD3 ANKRA2 ANKRD12 APBB2 ARHGAP25 ARL2BP ASS1 ATP2A3 ATP5PO ATP6V0A2 ATXN2L BBIP1 BEX4 BNIP3L CALM1 CASKIN2 CBLB CCND1 CD164 CD24 CD69 CD81 CDC14A
CDK6 CENPC CHRD CLDN7 CLN3 CLNS1A CNTNAP1 CREB3L1 DICER1 DNAJC24 DNAJC6 DOCK6 DVL2 EDA EPHA7 ERBIN GJB3 GM2A GNB5 HDLBP HEMK1 HLF HSD17B12 HSP90AA1 HUNK
KERA KPLCE LHX1 LMO4 NOS2 NR3C1 OAZ2 PDE4DIP SEC22B ST8SIA3 TALDO1 TANC2 TMEM97 UTP25 VPS26C

Set: CPC006 U937 6H-calcitriol-1.0
